Gene set: BRD-K05649647_-666_HA1E_6.0_h_20.0_um
Species: Homo sapiens
Database: Harmonizome dataset LINCS L1000 CMAP Signatures of Differentially Expressed Genes for Small Molecules
Set type: small molecule perturbation
Association: gene-small molecule associations by differential expression of gene following small molecule perturbation
Measurement: gene expression by L1000 assay

Increased expression (108):
1060P11.3, AARS1, ALDH2, ARG2, ASNS, ASS1, ATF3, ATF4, ATP2A2, BET1, BTG3, CA2, CANX, CARS1, CBS, CCNB1IP1, CCR2, CD24, CD55, CDC42EP3, CDK2AP2, CDKN1A, CEBPB, CEBPG, CREB3L2,
CRELD2, CX3CL1, DDIT3, DDIT4, DEFA4, DERL2, DNAJB9, DNAJC10, DNAJC3, DUSP6, EDEM1, EIF2AK3, EIF5, EPRS1, ETS1, FICD, FKBP11, GADD45A, GARS1, GDF15, GFPT1, GTPBP2, HERPUD1, HILPDA, HK2,
HLA-DQA1, HSP90B1, HSPA13, HSPA5, HYOU1, IARS1, IFRD1, IGHM, IGKV1-5, IGKV4-1, IGL, IGLJ3, IGLV3-19, ISG20, KLK5, MANF, MARS1, MIS12, MTHFD2, MYC, MZB1, NFIL3, NUCB2, PCK2, PDIA4,
PDIA6, PLVAP, POU2AF1, PRKACB, PSAT1, RAB2A, RAD9A, SARS1, SDF2L1, SEC63, SEL1L, SERP1, SHMT2, SLC1A4, SLC35B1, SLC38A1, SLC39A14, SLC3A2, SLC7A11, SLC7A5, STC2, TAF1D, TCEA1, TNFRSF17, TRIB3,
TSC22D3, UBE2J1, UPP1, VEGFA, WARS1, XBP1, XIST, YARS1

Decreased expression (70):
- GAS2L1 (growth arrest specific 2 like 1)
- ID1 (inhibitor of DNA binding 1)
- HOXA5 (homeobox A5)
- HOXC6 (homeobox C6)
- TUBB4B (tubulin beta 4B class IVb)
- RBP1 (retinol binding protein 1)
- MAGED1 (MAGE family member D1)
- CCNF (cyclin F)
- GAS1 (growth arrest specific 1)
- HSPA8 (heat shock protein family A (Hsp70) member 8)
- SKP1 (S-phase kinase associated protein 1)
- FZD7 (frizzled class receptor 7)
- RHOBTB3 (Rho related BTB domain containing 3)
- SLC26A2 (solute carrier family 26 member 2)
- KIAA0232 (KIAA0232)
- CTSB (cathepsin B)
- H2AX (H2A.X variant histone)
- ECI2 (enoyl-CoA delta isomerase 2)
- KANK2 (KN motif and ankyrin repeat domains 2)
- ZBTB20 (zinc finger and BTB domain containing 20)
- WSB2 (WD repeat and SOCS box containing 2)
- CBR3 (carbonyl reductase 3)
- HSPA1A (heat shock protein family A (Hsp70) member 1A)
- SERPINB6 (serpin family B member 6)
- C1GALT1C1 (C1GALT1 specific chaperone 1)
- CD58 (CD58 molecule)
- SFN (stratifin)
- ZCCHC24 (zinc finger CCHC-type containing 24)
- MLLT11 (MLLT11 transcription factor 7 cofactor)
- ATF5 (activating transcription factor 5)
- LMNA (lamin A/C)
- SMS (spermine synthase)
- HLTF (helicase like transcription factor)
- TMEM14A (transmembrane protein 14A)
- FOXO4 (forkhead box O4)
- TUBB (tubulin beta class I)
- SERPINB3 (serpin family B member 3)
- C1R (complement C1r)
- HOXA10 (homeobox A10)
- DNAJA1 (DnaJ heat shock protein family (Hsp40) member A1)
- TBC1D4 (TBC1 domain family member 4)
- DNAJB1 (DnaJ heat shock protein family (Hsp40) member B1)
- EID1 (EP300 interacting inhibitor of differentiation 1)
- AURKA (aurora kinase A)
- ARL6IP5 (ARF like GTPase 6 interacting protein 5)
- TUBB3 (tubulin beta 3 class III)
- ATP2B4 (ATPase plasma membrane Ca2+ transporting 4)
- ATP1B1 (ATPase Na+/K+ transporting subunit beta 1)
- SUMO2 (small ubiquitin like modifier 2)
- GPX3 (glutathione peroxidase 3)
- TGM2 (transglutaminase 2)
- SOX4 (SRY-box transcription factor 4)
- B3GNT1
- UBE2S (ubiquitin conjugating enzyme E2 S)
- MARCKSL1 (MARCKS like 1)
- NRN1 (neuritin 1)
- NAV3 (neuron navigator 3)
- KRT19 (keratin 19)
- TUBB2A (tubulin beta 2A class IIa)
- ENC1 (ectodermal-neural cortex 1)
- LBH (LBH regulator of Wnt signaling pathway)
- CRYAB (crystallin alpha B)
- FABP5 (fatty acid binding protein 5)
- ME1 (malic enzyme 1)
- JADE2 (jade family PHD finger 2)
- HSPB8 (heat shock protein family B (small) member 8)
- TMEM164 (transmembrane protein 164)
- JPT1 (Jupiter microtubule associated homolog 1)
- NDRG3 (NDRG family member 3)
- GPR137B (G protein-coupled receptor 137B)
